Gene list: BRD-A22032524_-666_HEPG2_6.0_h_10.0_um
Species: Homo sapiens
Database: Harmonizome dataset LINCS L1000 CMAP Signatures of Differentially Expressed Genes for Small Molecules
Set type: small molecule perturbation
Association: gene-small molecule associations by differential expression of gene following small molecule perturbation
Measurement: gene expression by L1000 assay

Increased expression (66):
1060P11.3, AARS1, ALDH2, ARHGEF2, ASNS, AUTS2, BASP1, BAZ2B, BEX1, BNIP3L, CARMIL1, CCL5, CYP51A1, DDIT4, DNAJB9, DOCK9, EMX2, EPHB2, EVL, FKBP14, FOSL2, FOXJ3, FOXO3, GADD45B, GTF2IRD1,
HERPUD1, HMGCR, HMGCS1, HMOX1, HOXA5, IL32, IL6ST, KYNU, MAP7, MARCHF6, MXI1, MYO10, NFIL3, NOTCH2, NRIP1, NUCB2, NUPR1, PER1, PLAT, PNMA2, PPP1R13B, RELB, RGS1, RMND1, RNMT,
SCD, SLC25A13, SLC39A8, SLC7A1, SLC7A11, SNHG32, SPATA20, STX1A, TBC1D9, TBL1X, TBL2, TCN1, TNIP1, WIPI1, ZBTB38, ZMIZ1

Decreased expression (78):
- CRYAB (crystallin alpha B)
- SORBS1 (sorbin and SH3 domain containing 1)
- LPL (lipoprotein lipase)
- CD24 (CD24 molecule)
- DFFA (DNA fragmentation factor subunit alpha)
- ALOX5 (arachidonate 5-lipoxygenase)
- C1orf116 (chromosome 1 open reading frame 116)
- TSPAN13 (tetraspanin 13)
- GPM6B (glycoprotein M6B)
- ID3 (inhibitor of DNA binding 3)
- PKIA (cAMP-dependent protein kinase inhibitor alpha)
- CYTL1 (cytokine like 1)
- COCH (cochlin)
- DPT (dermatopontin)
- PDLIM1 (PDZ and LIM domain 1)
- IER3 (immediate early response 3)
- TAX1BP3 (Tax1 binding protein 3)
- H2AX (H2A.X variant histone)
- CAV1 (caveolin 1)
- RGCC (regulator of cell cycle)
- NID1 (nidogen 1)
- ATAD2 (ATPase family AAA domain containing 2)
- IGFBP7 (insulin like growth factor binding protein 7)
- STAB1 (stabilin 1)
- ANXA10 (annexin A10)
- ADA (adenosine deaminase)
- TUBA4A (tubulin alpha 4a)
- ISG15 (ISG15 ubiquitin like modifier)
- ID1 (inhibitor of DNA binding 1)
- NID2 (nidogen 2)
- GSTM3 (glutathione S-transferase mu 3)
- CDH1 (cadherin 1)
- KRT19 (keratin 19)
- RADX (RPA1 related single stranded DNA binding protein, X-linked)
- ADD3 (adducin 3)
- AQP1 (aquaporin 1 (Colton blood group))
- GUCY1A1 (guanylate cyclase 1 soluble subunit alpha 1)
- MYBPC1 (myosin binding protein C1)
- CDC50B (cell division cycle 50 P4-ATPase accessory subunit B)
- HSPA8 (heat shock protein family A (Hsp70) member 8)
- RCAN2 (regulator of calcineurin 2)
- PBX3 (PBX homeobox 3)
- CLDN18 (claudin 18)
- KRT14 (keratin 14)
- TUBB2A (tubulin beta 2A class IIa)
- GJA1 (gap junction protein alpha 1)
- CILP (cartilage intermediate layer protein)
- ACAA1 (acetyl-CoA acyltransferase 1)
- G0S2 (G0/G1 switch 2)
- LGALS3BP (galectin 3 binding protein)
- ANXA1 (annexin A1)
- RNF128 (ring finger protein 128)
- LBP (lipopolysaccharide binding protein)
- EPCAM (epithelial cell adhesion molecule)
- TACSTD2 (tumor associated calcium signal transducer 2)
- CRYBG1 (crystallin beta-gamma domain containing 1)
- CLEC2B (C-type lectin domain family 2 member B)
- FABP4 (fatty acid binding protein 4)
- MTCL1 (microtubule crosslinking factor 1)
- FABP5 (fatty acid binding protein 5)
- THY1 (Thy-1 cell surface antigen)
- CALD1 (caldesmon 1)
- CHRDL1 (chordin like 1)
- LPAR6 (lysophosphatidic acid receptor 6)
- MXRA5 (matrix remodeling associated 5)
- CAT (catalase)
- HOPX (HOP homeobox)
- ANGPT1 (angiopoietin 1)
- DUSP6 (dual specificity phosphatase 6)
- FHL1 (four and a half LIM domains 1)
- NCAPD3 (non-SMC condensin II complex subunit D3)
- CD93 (CD93 molecule)
- CAV2 (caveolin 2)
- ACTG2 (actin gamma 2, smooth muscle)
- SPARCL1 (SPARC like 1)
- ADH1B (alcohol dehydrogenase 1B (class I), beta polypeptide)
- DKK1 (dickkopf Wnt signaling pathway inhibitor 1)
- CCNE1 (cyclin E1)
